# Increased/decreased drug resistance in NCI-H1373, Atamparib (RBN-2397) 10.0 nM

Organism: Homo sapiens
Source: BioGRID ORCS
Library: Brunello (human) (CRISPRn, knockout, Cas9)
Format: Pool, positive and negative selection
Genes scored: 19114
Analysis: MaGeCK
Hit criterion: Score.2 (p-Value) < 0.05 OR Score.4 (p-Value) < 0.05
Study: Chen H (2022), PMID 35439318

Hit genes with a significant negative score show increased resistance to RBN-2397 upon KO|Hit genes with a significant positive score show increased sensitivity to RBN-2397 upon KO

Hits (2248):
NIPBL MAU2 STAT2 AHR SMC1A MYD88 MED12 IFNAR2 CUL3 KMT2C SMC3 NF2 PPP2R2A AMOTL2 PAGR1 HUWE1 MED15 POLR2F RAD21 SUPT20H RPL6 PRIM1 PDRG1 MAK16 MED30
CPOX RPLP0 RPL19 CDC16 DNAJC1 SNRPD1 ADRB2 ELOB EIF3CL PFDN2 ALDOA ATXN2L GABRR3 KEAP1 DMWD SKAP2 IL1R1 RPS18 TYK2 EIF1AX RPL5 CCT2 RANGAP1 NFKBIZ IRAK1
POLR2L TIPARP EFTUD2 RUVBL1 RAP2B RPL35 MED4 IGBP1 EML2 SAMSN1 RPS16 ANAPC11 PHB1 RPL35A LARS1 HAPSTR1 MED29 RPS27 HOXD10 H2AC12 PAFAH1B1 APOBEC2 FAU TAF6 SNRNP200
PTGES3 VARS1 SNAPC2 DDX42 ZNF207 LCMT1 EIF3C MED14OS CACUL1 EIF3M RPL23 NUFIP2 PPP2R1A CCDC54 CCT6A GYS1 RPS19 DNA2 XAB2 ALCAM CDK1 RPL37 LUC7L3 AKAP4 MED19
MAP1LC3C MTF1 CCNL1 OR5K1 TBC1D3D HSPA13 RPL24 GTPBP4 FBXL9P JAK1 WFDC9 PTPN12 UBA1 TFG MAGED4 NAA11 TNFRSF25 CENPT CGN DUX4 EIF3H PCNA RAB27B RPS20 HES1
ZNF510 MED14 EIF4G1 PGD SGF29 TRIP13 MED10 SRSF7 XPR1 PPAT RPL32 EEF1G RPL8 VSTM2L SNRPG OR5L2 CDK13 MED13L ORM1 H2AZ2 HSPA9 ANAPC1 FAM120A EIF2B4 ANAPC2
RPS11 PSMB7 UNC5D PKHD1 INTS1 ARNT RPL26 UBA52 IZUMO4 SLC22A8 HOXD11 SLC18A1 TM6SF2 ECD RABEP2 GDAP1 CLSPN CLDND1 PHF20L1 BEND3 CPSF2 PTAR1 PLA2G10 TAOK2 STK40
WDR70 ZNF281 DUSP29 USP7 FOXD1 RPA3 KRT18 KRT3 MED7 PTEN FARSB TNFRSF17 CDC73 ZNF689 RBM8A LSM2 LHX6 RPS25 CYRIB EXOSC6 ETHE1 PLA2G4D SLC16A10 MAPK3 KAT2A
THEM4 ACVR1C CKAP5 CCNB1 NRBP1 NIPAL2 FLT3LG UBE2I MRPL44 MVB12A TADA1 ARL13B IFNAR1 HAX1 RPL18A MCM2 GLE1 RBM38 PSMA7 GOSR1 ECE1 C10orf126 RPL12 TACC1 SIAH2
KANSL2 FILIP1L EPHA6 SRPK1 PTBP2 MED18 SEC22A RPL23A P3H1 ERCC2 NCBP1 ITIH6 SAE1 TAF4 POLR2G ZNF431 GDAP2 USP21 LYPD5 ERRFI1 ERAS MICA SEC61A1 AARS1 ARSB
FZR1 GTF2H1 CCT3 NSRP1 KIFC1 SMN1 OTOL1 RPS8 ATP2C1 RPLP2 H2BC26 RPF2 CTNNA1 NRP1 HACD2 MED17 SIM1 OGFR CAMTA2 TBC1D22B PPP1R1C GCN1 SCFD1 ALAD ABCF1
RPL34 KANSL1L CEP350 ZNF395 DDX23 NFYB DNAH3 RRM2 ITPA SELENOV ATP5IF1 RD3 TSC2 TRMT112 SMC2 MPPED2 POLR2D GLOD5 CAB39 RPS4X IL23R COPA C9orf43 PHAX EHMT2
CHD6 OR5H2 ZNF236 RACK1 MED31 RUNX1 LYRM7 PSMD14 MED6 U2AF1 ZFC3H1 QKI PLEKHA2 SLC13A1 BPTF MED27 COPS2 GPATCH11 HNRNPH1 ZNF793 FUCA1 NRARP KRT13 PAF1 SP100
RPL15 FAM178B BCL2L15 AQP7 AMDHD2 NSUN3 SPC25 DNTTIP2 LRTM3 EMG1 HSPA8 CD200 FIP1L1 ZNF165 IL10RB TMEM87A HOXD4 PABPC1L2A CYB5B MED8 MAP4K4 MTSS1 PDP2 GBP3 SNRPD3
EEF1AKMT1 MT4 EIF2S1 EIF3I DEPDC1 GNL3 PARP15 SNRNP25 GOLGA2 URI1 P4HA3 ATP2A1 ZNF568 STK32A NOP2 ATP11C NEMP2 EXOC3L2 TAF12 USF3 SLC26A8 DNAJB8 KGD4 STYK1 LSM7
ACAD9 DCTN5 CENPW PTPN4 KCNJ13 GOLGA8B ANKUB1 PSMA8 ITGB5 RIPK2 LRRCC1 PUM1 TICRR UBAC1 ISY1 BORCS8-MEF2B PSMD7 DEDD2 WDR13 ZGLP1 PAXBP1 ADCY5 MYL2 CLMB PTCHD4
TNXB KRTAP19-1 TOM1L2 MED16 USP16 BRD3 BBLN EIF3L EAF1 KCP FAM167A GADD45B CCDC144NL SIAH1 EIF6 EIF2S3 CRYBG3 TAF7 CTC1 RPS14 SACK1E RBMX UNC93B1 ABI3BP GNAS
CRNKL1 WDR82 NABP1 TSR1 SPG11 CD177 MEPCE MFSD2B MCHR2 IFI27L2 LCA5 CIAO3 RYK BAP1 UBD THAP1 YARS1 NDUFB9 ZNF675 H2BC1 PTPRH MEIS3 MRGBP ZNF367 ZBTB11
HMGA1 ZC3H18 MED13 TMPRSS7 FLJ45513 DBI CELF2 EIF3G GOLGA8O ATN1 NPIPB6 SLC23A3 PLXNA1 ATXN10 POLR1G TMEM45A RNF11 ADAMTSL4 TNFRSF8 GJD3 FAM162A TMX2 B3GALT2 RPS24 BCL2L2-PABPN1
RELB RPS29 NELL2 SEMA4A BCAS4 EIF2S2 LRRC37A3 RAD51D CENPN EIF4A3 KLHL14 CNOT11 DDX41 SNX33 CIITA BPIFA2 LFNG MSL3 TNKS2 ATL2 PPOX RPS13 BCL2L11 SLCO2A1 POLR2K
GARS1 RNPC3 RPL17 MPP4 DCAF1 SACM1L HORMAD1 EOMES SLC35B3 LEMD2 PPIL1 SURF6 CLN3 MYT1 CKAP2 CD86 SCP2D1-AS1 LONP1 ANKRD13C F11R NIT1 KRTAP20-2 SND1 LCE1B ERVW-1
CCDC92 ALDH3B1 POLR3K POLR2J FBXW10 LCLAT1 FAM156B ACP6 PRR12 ETS1 PRKACA ASIP MIS12 RPL17-C18orf32 IYD RING1 C3orf38 OVOL3 BCL7B FASLG ARHGAP30 TGFB1 RMP64 SLC4A8 P2RY14
SH3GLB1 SLC1A5 FAR2 FPGS BOC ZSCAN9 PRRC2B HEY2 EEF2 BOD1 SMG9 PMF1-BGLAP TIMELESS SUPT5H CCND1 ING3 TRPC1 POLD2 GPR34 TUBGCP4 GLIS2 VSX1 ST7L MME TAF6L
CFAP68 ELOVL6 IRF9 TRH FCGR1BP ZBTB20 TAF3 GADD45G GTF2B PSMC2 NIPAL3 MTRF1 FBXO32 BCAS1 RPL30 NR1I2 H3C14 ZNF138 SLC38A1 PRKCH BTN3A1 RPL27A MCRS1 BICRAL NLE1
DUSP2 NR2C2AP EP300 BMS1 CFAP141 SNRNP70 A4GNT RPS5 RPL18 MFHAS1 PLK1 PRY DDX56 SAA2 NOX5 NOP14 RUVBL2 RPA1 PWP1 MED21 ZNF397 PSG4 SUPT4H1 CPNE2 WDR18
SNAI3 METAP1 IL31 GPKOW XPO1 GPATCH4 C19orf84 NFS1 TSSK2 OCIAD2 PHF6 PRELID1 SPATA16 LEMD1 SELENOW UBA2 TMEM222 MED9 SCN9A RSL24D1 TNFRSF10B SDE2 PRDM14 ZNHIT6 CCT4
RIPK4 CCNH STX11 EDEM3 FSAF1 PHTF2 CSE1L AAMP CCL28 MDGA1 SF3B4 TTYH1 CD83 BEND7 RPS15A MBTPS1 AP1M1 TBL2 CIMAP2 CACNG6 CARS1 NOB1 SLU7 CDKN2B RNF10
USP19 SFTA2 LGR5 ZNG1C VHL GOLGA8R SELENON PSD LRRK2 PIP5K1A ZNF142 TRIQK ZNF714 ABL1 CYP3A5 RPL11 SENP3 SAA1 TCEAL4 C3AR1 SOD1 SELENOF PPP2R2C CNN1 TRIL
ANKRA2 KRTAP21-3 INTS2 SEMA3C PRR23E PAXIP1 BPGM ALOX15B GALNT14 CORO2A ADAMTS1 ODAD3 BOLA1 TRPC5OS YJU2B NUP160 DDX20 IL1R2 PES1 PFDN4 PLPP1 ANKS4B TSC22D2 P2RY13 GRPR
BRF1 S100A6 ST6GALNAC3 ESS2 OPCML CYP4F22 TMEM65 PLOD3 CATSPER2 MPHOSPH10 RBM42 CASP1 PSMA5 EIF3B BET1 TMED10 FAM86C1P SPAG17 ABHD8 USP17L27 CCDC126 SPACA9 H3-3A FSIP1 CBFB
SNAPC4 TMEM51 NCOA3 FYN MITD1 SUCLA2 RPL7A IGIP RXFP3 PSMD11 UBE2Q1 DHPS TRAPPC4 SSX7 CFAP298 CFAP126 HBS1L ARL8A PSMB4 LHFPL3 PAQR6 CPSF3 FBXO36 CCNK LCE2D
GPN1 INHBC MYMK LSM12 RPP21 HNRNPCL1 ARHGAP23 DHX37 PDS5A AGTPBP1 UNC13B POLR2I IRX3 TSTD3P KATNBL1 STX19 PPP1R2 DNAI1 SKA3 HSPE1 BTN1A1 CLDN19 EIF4A2 DGCR2 NUP88
WBP11 CAPN1 EIF4A1 PARPBP ADGRB2 CDT1 ADGRG1 CLEC2A DEPDC1B GRAMD1C GPX5 TRAF3IP3 SELENBP1 LYLDT1 ZNF621 PDCD7 TAF5L CD160 TADA2B KDM5C CLEC4C CKM KDM1B COQ8B ATG3
MPHOSPH8 SNRNP40 SOCS2 PMFBP1 SLFNL1 OLFM1 LTO1 CCDC144A OPA3 PIGW TRMT2B NOP56 CUX1 ZGPAT CD164L2 SVIL COBL NDUFAF6 HAGHL USPL1 TRPM6 CYP4A22 CCNC BRD4 SLC30A2
VARS2 GNE SFTPD CXCL17 GTF3C1 GPR45 GEMIN7 SPDYE6 NACA C11orf58 TBC1D28 SEMA3F TANGO6 LINC01750 HNRNPH2 PRIM2 PRICKLE3 SPATA22 SF3B5 RNF113A TMEM185A SPAG4 INTS3 TMEM151B APBA2
OR1C1 AMFR SLC66A2 NCAN EIF4B CCL18 LRFN3 TMEM183BP IL12RB1 CLDN4 PSMC6 DRAXIN ARMH3 OR5M9 LRP8 CYREN CABP7 SYMPK DCTN2 LMO7 EIF3D PRPF8 BLTP1 TRPV6 TSPAN3
TOR1B TOPBP1 VDAC1 UQCRC1 MRPL16 DGLUCY WNK2 OR5B21 OR8U3 NMD3 GINS4 FEZF2 SMIM7 DPH3 ARAF CT47A5 CENPC ZNF331 MAP3K15 PRDM6 MMP23B RPS15 PRTFDC1 MDN1 DPP4
CASP8 STS IARS2 KRTAP23-1 MGLL DENND4A KANSL3 SLC47A1 CCT8 LINC02210-CRHR1 TEK DEFB103A C14orf93 POMZP3 CCL4 AWAT1 ACTR10 PRL SLC17A6 TREML1 CPA2 RAN CDK12 NOTCH3 UMOD
FIGLA GDPD3 CTSK C16orf90 DHX57 ZNF16 TRAM1 SKI NTRK1 SSR4 RPS17 TEFM ZNF12 PCMTD1 HLA-DOA SCNM1 NETO1 SDCCAG8 ASCC3 SMAD4 DHX16 IZUMO2 FOXD2 SLC2A1 HAPSTR2
CDC42 PCNP STYXL2 IL20RB MYL11 PRKG2 HSD11B1L CEP131 GNGT1 HOXA9 ENY2 TRPM1 HIF3A PRB4 JMJD4 VCPIP1 USP17L10 PTPRU CTRB2 PC SOFU1 TBC1D3 IKZF4 IL19 FGF6
ZNF418 RPS6KA5 PSMC1 PRR11 MAGIX RHBG COL24A1 IGFBP7 FOXO4 PACSIN3 DGCR6L CDC123 WDR75 PKMYT1 DDIT4 GSDMB POLD3 MRPS18A UGGT2 CHAD MUC13 H2BC14 PPP1R14C DDX5 OCM
USP12 PITX3 C1QL3 FGA APOF CRYBA4 FSHR OR13G1 ZFR XKRYP7 CRTC2 NMNAT2 VWA3B BOLL IMP3 ZNF420 TOR1A RNF13 LY6G5C TMEM33 LRRC56 DPH7 GINS3 FUBP3 RPL21
PGM3 BAZ1B TEKT3 CCDC17 DCBLD2 ACTMAP HMHB1 LIN52 NTF4 SPATA31D4 CBL HNMT BFSP2 DIMT1 ASAP3 RAG1 BAK1 EEF1B2 NMT1 RASEF SASH1 SRSF1 COL6A5 LIMS4 KATNIP
SLC35A5 MALL IGFLR1 ASPN CALHM6 CHEK1 URB1 ABITRAM ZC3H4 C6orf120 EHMT1 AGO4 PSMA1 CCL7 NBL1 SSB TLE6 POLR1H TIPE1 ADAMTSL5 LSG1 LGALS14 EEF1A1 RFC3 SPACA7
GAS1 CEACAM20 CLPP BARHL1 TUBGCP5 NUF2 CCT7 APOC1 LRRC4 XRCC1 LSM5 DSEL C10orf67 LEKR1 STPG4 FDPS CHD9 PPIE DROSHA UROD KCNQ5 ATIC PCBP1 PRDM13 PRX
GEMIN8 GOLGA8K NMB MOAP1 GPR32 DGKA SLC39A5 SDHD RNF135 C8orf44 EIF3E NBPF9 MYC ZNF492 CRYGA OSBPL11 TRMT2A POLR2B SGCZ KIF11 RBP3 FAM209B NCKIPSD DNPH1 ATPAF1
PCCB TTC34 PPIAL4C GPR26 ZDHHC23 CUEDC1 PDSS2 PLCXD3 TM4SF20 FAM229B PSTPIP2 DNAJC28 C18orf54 WDR86 KCNA1 SCGB1C2 DBF4 EPG5 LSMEM2 TRARG1 CYP2R1 SLC22A1 DDX59 SMIM43 STARD10
NOD2 PPM1A GLT8D1 HTR3D RD3L ZNF320 SLC23A2 DBP SPANXA2 UBE2E3 FMO1 BET1L TBL1Y GDNF-AS1 PNLDC1 LDLRAD4 ENTREP3 LAMP1 TGFBR1 SLC17A5 ARHGAP8 GYPB HTR2B AIPL1 KPNA6
PRR27 NDUFS5 HCRTR1 MTMR14 ADAM7 HECA TMPRSS9 KRTAP12-3 STIL CCR5 SDR39U1 HNF1A PKN2 CD276 TTC23 CFAP418 SEL1L3 ZNF726 SYF2 COX18 ZNF79 ZNF217 SPTLC2 ABCC8 ZNF425
SEC23IP SPANXN3 LDHAL6B PRB3 TSPAN31 HOXA7 AADACL3 ACTL9 C3orf62 C19orf47 PRB1 MYL4 MAPK8IP1 SH3YL1 HRG CDK11B LILRB1 PDLIM4 AP1M2 ERICH1 ZEB2 MRM2 MAD1L1 COL19A1 YBX1
COG6 GFAP TNNT2 NELFA CACNG2 EBAG9 WWC1 MORF4L1 PAM OR13F1 RPA4 FAM86B2 CIAO2B PRSS37 CTAG1A ACOT1 ZNF35 SLFN12L FABP9 SOSTDC1 SURF4 YY1AP1 BPNT1 TRIB1 GPHRA
OR4D1 CACNA1G PRR36 UTP20 NLRP1 ZSWIM8 HLF MARVELD3 TMEM144 ABCC1 GLB1 GALNT10 NTM OR2A2 DEFB112 ZFYVE1 OPN1SW NUP35 ZNF286B MRPL37 NKD1 SUPT7L FGFR4 OLA1 ANKRD11
SPATA31A5 TMEM229B CEP290 NLRP10 ANGPTL8 TMLHE EPDR1 TXNDC11 IL34 CD93 BPNT2 CDC42EP3 TP53TG3 NPPB NLRP6 KCNIP2 TBC1D3I PI3 ZNF595 ZC4H2 SYCP2L MBD3 TEX48 RERE RAMP1
SLC1A1 SERTAD3 CEP295 SLC39A10 TPTE ZNF280A CPQ SSX4 C8orf34 LINGO3 SOCS3 TBCCD1 EREG HS6ST2 ART1 PHF24 DPP10 CEACAM16 PTPRK QPCT ELOA3DP MTMR2 RHOD CFDP1 REXO1
RAB11A NLRP13 NCOR1 PRKAR2B CAMK2N2 DRD5 NAT8 CREB3L3 KNDC1 GSTO2 TCN1 PJA2 MRPL40 SLC17A9 TRIM7 DNPEP CDCA7L OR2T3 KIAA0930 QDPR ZNF497 RAE1 FBXL8 MAPK12 ITLN1
NTN5 PYGB ZNF140 OVOL1 CPEB4 SPTLC3 ITGAM NAA30 ZNF699 DLEU7 LRWD1 NHERF4 TADA3 L1CAM OR2S2 MXI1 MAP2 OR7A5 TAS2R50 OC90 MYO18B MCC DCHS1 OR2D2 DBH
NPIPA7 MTHFSD ARHGAP42 EHD4 ZBTB40 PTGDS ANP32D ERLEC1 PCDHGA8 CTDSP2 ADAMTS12 CAD DCAF4L2 FOXR2 ELFN2 GTF2H2 MMS19 AEBP2 S100A12 CTNNA3 NFIA PCDHB11 FAM167B TMEM256 FXYD5
DYRK3 ZNF711 TMOD2 MS4A6A LGALS2 SLC37A3 CNTLN SPCS3 CRACD OXCT1 NBPF11 ALDH18A1 C1D ADCK5 KRT5 MTNR1A HEPACAM2 BLTP3B ZNF410 PRR5L TPRG1 CD6 FPR3 PEF1 TASOR2
ZNF546 POU6F2 GDPGP1 GADL1 NRROS LTA4H KIF14 NUPR1 GALNT1 OR4F29 GSDME SIPA1 ANGEL1 ESCO1 DIO3 RHBDL1 PLCE1 PMP2 OS9 LMLN BTBD9 FNDC1 TNFSF18 PRLR MAMSTR
SMIM23 VCX3A TSPAN7 GAPDHS LTB4R DNASE1L1 WFDC8 TMEM204 ANXA2R DYDC1 LTBP3 SDAD1 F9 CCDC198 CEBPB CAMK2A CRACDL S100PBP MS4A2 ACER3 CCDC127 CIB2 ILK ECM2 IFI44L
IL17RC TBC1D30 NFIC SPPL3 AFF2 CRTC1 MAPK11 OR52N5 ABAT RGS7 SCGN USP35 AIFM3 CEP170 MOCS3 CCN4 MAPK8 VENTX TTC29 FAM180B ST6GALNAC6 RABL2B CSPG4 STAP2 TRIM60
CD300LG C1QTNF4 PCARE LRRC43 IREB2 TMEM86B LHX1 RLBP1 BARX2 SREK1 ATP5F1E RBMXL3 ACP1 HNRNPCL4 CAMK1G OR4Q3 GPR179 ZNF846 SP110 WDR89 BRINP2 LYSMD3 GTPBP1 KIR3DL1 RGS3
POU2F3 CCDC141 TK2 GPRC5D SLC12A6 FAM117B CALN1 FSD2 SMYD3 TOP1MT PGBD3 ZNF471 MAMDC4 IFNA5 PLEKHF2 CARD11 LRCH1 D2HGDH USP17L13 MIR1915HG ELMO3 UBE2D1 TRMT9B CDHR1 ING1
CARTPT GIPR TP53TG5 CAPRIN2 PINX1 SLC41A1 OR6C70 KXD1 PCDHB14 STARD8 QRFPR FERMT2 KLHL12 ARGLU1 GABRA5 ZDHHC17 SOBP MMP16 LTBP1 FHAD1 SPECC1 AMMECR1L TUBGCP6 CERS3 TCERG1L
H1-6 SYNRG CCBE1 PELI2 WASF1 CDS2 SLIRP GYG2 VEGFC BMPR1A ZNF664 FNIP2 TMEM263 GPN3 STRADA TERB2 DLX4 KCNB2 PAX7 TSPAN8 STK25 CDR2L MOCOS CLEC7A KCTD17
PFKFB4 XRN1 SH3D19 TBL1XR1 CMBL MAP3K21 KSR1 KDM4B IFIH1 POP5 PTPRO NRG1 IRS2 MCAT LALBA CDH16 TBC1D3E CCDC157 P2RX7 HVCN1 SPO11 ARPC4-TTLL3 FOXJ3 RANBP9 CA5B
SPMIP5 DDX6 ATP6V1E2 TMEM182 HHIPL1 ZNF10 PRPF39 FAM24B RDH13 PSTK GPR137B CEP72 STK17B RNF114 DTNA MON2 ADRA2C PITPNM1 ZDHHC22 RAB6D ATG2A GSTM1 UBE2J1 FCAR ZCCHC24
ATAD3A REG3A GAB3 TNFSF13B LINC02915 ELMOD3 SLC22A14 CXorf51A GH2 GABRB1 VSTM1 BRMS1L ZMYM3 MARCHF7 PCDHGB6 TRA2A NME8 TTC36 DRAM2 OR2T34 ZNF19 KLHL5 RNF121 NUDT2 BABAM1
TSC22D3 RTL8C TM2D3 OR10G9 OR4P4 TATDN2 SLC49A4 PKNOX1 ANKRD61 MTNR1B PAPSS2 IRF2BP2 CSNK2A1 CPNE6 HACL1 CAP2 DDRGK1 CCL4L2 NFKBIL1 CCDC32 RHEB TUBA8 TTC28 ALPK3 F10
MATR3 CTSH CXorf66 PPIF SCN5A RAB18 TRMT61A RFNG NOXO1 PCDHGA6 IRF2BPL POLR2M SARS2 MTRNR2L10 AIFM2 MFAP2 MSANTD4 DNAJC12 INSC APOL3 UBTD2 ACAT2 MTSS2 PICALM MGAT1
CHST5 SDC4 EEF2KMT SLC6A13 MIA KRTAP10-4 LGALS3 ZNRF4 ATP5MK JAM3 LRRC30 PPP2R5A DEFB126 HOMEZ OR52E6 SPATA31C1 NXF2B XRCC3 RGS7BP UBE2M ARMC9 TRIML2 NGLY1 LACTBL1 HYCC1
SRPK3 MYOZ3 RSPH9 STT3B PCDHA1 AP1B1 KLHL2 ZFP64 CBX8 HNRNPLL WIPF3 FITM1 OR4C6 NCKAP5 BCAS3 ABI1 PCDHB7 NALF1 NEK5 NPRL3 PIBF1 GARIN3 CFLAR MGARP PDE6C
DTX2 CES1 BLNK PFN1 RAB17 TSPY4 CEMIP2 FAM9A MFSD12 PRNP MC3R HMGB3 DENND5A NEK9 MAGEF1 VPS16 CLDN1 PEX16 GRXCR2 TMEM167A CCL3 GAGE12I C20orf141 SPARCL1 KRT33A
NDUFAF2 SFI1 ANO9 SEC14L1 CCDC186 CYTH3 CORIN FMO3 XRRA1 UBXN6 AP3S2 ZNF32 RRP1 MVD FERMT3 NAGA LRP6 TCEAL2 RGPD2 NR1D1 PHKA1 CARD17P FLRT3 CD3G CTSB
AAK1 PRAMEF27 RNF32 CEP95 CHRDL1 PSORS1C2 DIPK1C INPP5E KERA TMX1 ULK2 DPYSL4 SEPTIN4 PRRG1 ITPRID1 SLC18B1 LPXN PAX6 ART5 RHBDF1 HYAL2 NECAP1 TM2D1 STAMBP TMEM132B
DPF2 NOP10 DNAL1 PCNT YPEL1 DDB2 PLPP6 NEU2 TAGAP HIRIP3 HTRA3 BCAR1 KIF21A SOX3 GPD2 GREM2 NLRC5 KCNA7 SMCO2 TMEM129 HCFC1R1 KIAA0408 GSR PRKX CCDC88A
ZBTB46 TMEM181 ZFP28 KCNH8 OR5M10 OSER1 PRR20A SGSM2 MEMO1 KRTAP3-2 ASAP2 USP13 DEGS2 RGSL1 NKD2 TMEM184A ZP3 COL16A1 DNAJB3P PLIN2 TOP6BL SPEN TAS1R1 MAGEA9 PKD1L1
ARSG MMP26 GUCY1A2 SERHL2 ZNF45 CYP2C19 CPSF7 EFL1 CD99L2 FRMD7 GZMH RASAL2 SMPD4 LINC03103 VLDLR PSTPIP1 SAMD12 MTERF2 B3GNT4 DAAM1 TMC3 MRPL3 IPO5 MARCHF1 USP9X
AKAP13 ZNF304 LRRC14B ASL MTHFR NXPH3 STON1 AS3MT ACRV1 RGP1 ZNF124 PITX1-AS1 FRMPD4 RIMBP3 TOR4A SGTB FBXW4 DOCK1 CCDC106 HERC1 GTF2H3 MRGPRX2 ZNF605 ZNF280C SAXO2
CT47A10 GFRA1 VWCE EFHC1 HMGA2-AS1 ADAM12 TMEM260 MYO9A SBSN JUN NGB TPTE2 DYNLT3 H2AX TMEM219 RCOR1 ARMCX6 ADCY8 OSR1 PCGF1 SEBOX ALKBH7 PRAP1 BPY2 ZNF670
ZNF891 TRIM77 CPS1 NCOR2 TFPI2 RIPK1 SREBF2 ICOSLG CTAGE8 JMY IDS KLK14 KCTD2 LRRC26 AACS PCDHA9 RWDD2B PTGR3 LCORL CDKL4 TEX9 SLC38A6 PABPC1L OR11L1 RNASE12
GATA5 GNPAT VWF COL22A1 GAREM2 MC4R C11orf52 RRP8 CCDC7 TP53AIP1 TMEM232 RNF103 HAL MRFAP1L1 DCAF11 TSLIG3A ZRANB1 H1-0 BCL6 CACNA1C CACNG7 ARHGEF18 MPZL1 TAS1R2 TCF12
LRRC4B CNPY1 CNOT7 PLA2G4E MATN1 RAB7B ZBTB22 TMEM119 SSUH2 CYP26B1 PTPRA EMP1 NEK4 RAB9B CATSPERZ DICER1 GTSE1 FEM1B HLA-DQA1 GPR37L1 MSRB1 TMEM74B FER1L5 SFRP5 ZNF761
FKBP14 CDKL3 SLC25A13 ADM2 AMN1 RND1 FBXL21P PCDHB12 COA7 TGM4 NRSN2 ZC3H11C PABPN1L TRPC7 SYN2 SLC12A7 GFM2 EPCIP HSPA4L HCAR3 SCN2B HSPH1 NAPEPLD C11orf16 PWWP2A
CMTM2 SLC39A8 RPP14 CRKL GTSF1 MC2R METTL25 LIG3 ZNFX1 GABRR2 HLCS TMEM220 C4orf17 RIMKLB GASK1B CT45A2 PSME4 SYNJ2BP-COX16 PIGS ZC3H13 RPS6KC1 ZNF213 RASSF9 DUSP16 MGMT
ERLN PTTG1IP NACA2 CD4 PPTC7 CKMT1B ZNF547 LRFN1 LOC403312 ZNF692 ATP8B1 IFNW1 FGD6 LMAN2 OR4N2 WEE2 PPA2 CD72 TSPAN17 SLC2A9 NDRG1 NANP LIN7A MYH3 NCAPH2
TRIM9 CD40LG CCAR2 DCDC2C FAT1 VPS8 ABCC3 SH3GL3 EOLA2 DCXR TRA2B RAX ZDHHC4 ZNF69 C3 PRKCA SIX1 CFAP73 NOSTRIN TUT7 GTSCR1 ACTN1 OR10G2 PMS2 MAPRE2
BLOC1S1 SECISBP2 RSPH3 CUZD1 TMEM165 DUS1L ZNF316 COX7B2 ZC3H12A VPS54 CD151 ENOX2 VWA1 VCX3B GALNT7 SOST RALBP1 OR5AK2 ELMOD2 SLC22A24 CANT1 HDDC2 RFPL3 OR10A5 DNAJC5
PYCR1 TNFRSF4 GAL3ST2 ASMT LCAT PAIP2B FYTTD1 SS18 VPS4B PARVB KIAA1755 GREM1 PAICS PNMA5 SHB RAD9B CBR3 OR8I2 IER3IP1 ZCCHC12 ZFP36L1 VSNL1 SLC9A3 DNAH17 DIABLO
RBMY1E IGSF22 ADGRF3 ST14 SORBS2 IL10RA MAPK1 KCNG4 ZNF773 PGS1 TEX12 GRM5 KLHL13 TIMM9 ASB3 ARHGEF37 TMEM244 AMMECR1 VPS37A SLC24A5 CCNA1 TAS2R46 H2BC4

Cells: NCI-H1373 (Lung Cancer Cell Line)
Setup: Drug Exposure, 7 Days, Atamparib (RBN-2397) 10.0 nM
Phenotype: response to chemicals
